Organism: Homo sapiens
Source: Harmonizome dataset LINCS L1000 CMAP CRISPR Knockout Consensus Signatures
Set type: gene perturbation
Association: gene-gene associations by differential expression of gene A following perturbation of gene B
Measurement: gene expression by L1000 assay

Increased expression (249):
SYNGR3, LGALS13, CCL5, LYZ, SRGN, LAPTM4B, EIF1AY, GPR65, RPS5, CD48, AKR7A2, CETN2, CST7, RPS4Y1, CST3, DCXR, TMEM14B, NUSAP1, COQ8A, APOBEC3B, CD2, HBD, TMEM38B, PRDX4, HBB,
GZMA, COPS4, SKIC8, SVIL, GZMB, S100A9, DLGAP5, ARID4A, CCNB1IP1, ENC1, PPP3CB, ID1, GZMK, KDM5D, NIBAN1, NKG7, MSRB2, LST1, PHLDA1, KIFAP3, EREG, XCL1, BIRC3, POLE2, SLC4A1,
NEK7, IL32, CCL15, PTPN22, LRRC17, NREP, POLB, CHKB, COMMD8, MB, JCHAIN, KLRB1, PSMD10, IMPA2, GCFC2, PKM, PSPH, IL2RB, BIRC5, COMMD3, GSTA4, MICAL2, SELENOW, KRCC1, ANXA4,
HMBS, CCNA2, S100A7, PRF1, TEAD4, GYPC, SDHAF3, CASP8, MAD2L1, TRMT5, MLF1, CDKN3, TNNC1, EPAS1, IL2RG, CSRP3, IFT52, TPM4, DCK, S100A8, ASH2L, XK, NIPSNAP2, SLC22A4, DMBT1,
RPA3, NMT2, LBH, SKP1, FCER1A, CTSH, GPR171, ALOX5AP, NMU, CD8A, GSAP, APOBEC3G, HSDL2, SNX10, NLRP2, GPN1, SGCB, ABCC4, BMI1, ARHGAP15, COG7, NAV3, COMMD10, SLC25A12, LACTB2,
MYH2, SLC25A11, PAK1IP1, NQO2, THYN1, AHSP, LAIR2, MYOZ1, KYAT3, RGS1, CSRP1, RLIG1, NRIP3, CKM, TNNC2, IGFBP4, POP4, DET1, LRRC20, ECI2, OGFOD3, NDRG3, TTN, ANXA6, CCR5,
SLC37A4, SMS, NXT1, CLEC4A, IGFLR1, GNG10, RBM3, RNASE6, BNIP3, CD69, CCR7, UAP1, DLEU1, RAB20, ALDH3A1, ACTA1, ZNF274, CCT4, PSTPIP1, SAMHD1, RLN1, BCAS3, HACD1, SRC, CLEC7A,
CD86, PRKCQ, PHTF2, LSM2, RHOT1, ALAS2, SNRPB, GEMIN2, ATP5F1C, APOO, OTULINL, ASF1A, BLVRB, PPAT, DNAJA3, IFT46, JAG1, ADH5, LCN2, PECR, HAUS4, PLBD1, PHB2, AKR7A3, NCAPD3,
BACE2, AURKB, RXRA, SUPV3L1, BTN3A1, SLN, ERLIN2, HOPX, NFKBIE, PRUNE1, GCA, MRPL17, MYH6, SH2B3, STEAP1, ADRA2A, RPL36, GPR183, BMAL2, ACP3, DYNLT1, PRKCA, MYOT, HDAC2, ZNF593,
ELANE, AKR1B10, NTAQ1, CXCR3, NSMAF, CENPU, RNF144A, ADSL, GALC, AMPD1, PER3, CEL, ITGAE, SUB1, STEAP3, KRT1, HIKESHI, SMYD3, AMD1, NIPSNAP1, P3H2, GLO1, DES, FOCAD

Decreased expression (250):
HSPA1A, MAP7, GNAS, GOLGA8A, SCGB2A2, SCGB1D2, INSR, EIF6, IGFBP5, CXCL14, NEAT1, CXADR, SLC38A1, PCDH9, AMDHD2, PNN, ASS1, UCP2, ACKR3, PLAAT3, DSP, EIF2S3, MFAP5, CRABP2, ABLIM1,
ZDHHC6, SPOCK1, SCGB2A1, SWAP70, HOXC6, ADM, GADD45A, GPNMB, FNDC3B, PKD1P1, ESR1, RGS5, HEATR1, LIMCH1, MCM2, MGLL, XIC, EFHD1, ATP1B3, SGK1, BRD2, UGT2B28, LAMB1, EIF5B, EHD3,
CSRP2, PERP, MMP3, CTSA, TPD52, MPDZ, STC2, DOCK9, FARP1, MXRA5, RND3, KRT7, NPIPA1, PFKFB3, OSBPL10, GAPDH, ANKRD11, MBD2, HSPH1, SEMA5A, EFNA1, SEMA6A, AGAP1, FGF9, TSC22D2,
PNISR, MAFB, PELI1, RRAGC, DDX21, KANK1, DDX3X, CCN2, POLG2, MTUS1, HMGCS2, CDV3, BTG1, GRIA2, TICAM1, CHGB, PILRB, SEC62, LRRFIP1, WSB1, ADAMTS5, PLXND1, SERPINB5, RASA4, ADIRF,
CPT1A, USP7, CHD4, DPP4, PABPC4, VAMP1, HMOX1, GREM1, RUNX1T1, CPE, TIMM22, H2BC5, AQP3, RAPGEF5, ARHGAP29, KLF6, TMEM176B, SLC2A6, RETREG2, MUC2, EMP1, MET, CLCN7, MPPED2, FAM110B,
CYBA, BRD4, EIF5A, MAN1A1, NFASC, FADS3, SLC20A1, CA12, ZFC3H1, KIAA0040, ZNF91, FXR1, CTSZ, HIP1R, PPFIA1, SNRNP70, INHBA, TACSTD2, TCIM, RABEP2, IRS2, U2SURP, C14orf132, BAZ2A, HSD17B6,
TPBG, DKFZP586I1420, ZNF721, ANGPTL2, SLC35D1, LUM, TCTA, GSN, LRPAP1, SASH1, TPD52L1, SLC75A1, SRSF5, TRIM29, ZC3HAV1, PDE2A, SERINC5, PSD3, RSRC2, DDX17, SMARCC2, EPB41L3, RSRP1, KRT14, GOLGA8H,
SRRT, SDC2, RBM34, ZNF395, SERPINA5, FYN, CLDN3, HECA, NRCAM, KAT6A, UTP3, PARP6, ANGPT2, SCRIB, STK26, PLIN2, NBPF10, ZNF281, IL1B, CTBP2, MED13, LAMA5, HNRNPAB, LUC7L, WNK1,
APOD, DNAJA1, ARHGEF7, KLK10, PLPPR4, KLHL24, PICALM, QPCT, LRRC32, CSAD, IGFBP2, SCUBE2, DDR2, CUX1, IGF1R, CCNG2, BLNK, IGF2R, MGP, CX3CL1, THSD7A, SLIT2, RTN2, ABAT, RRAGD,
MYH9, NAV2, NCOA3, SOX4, RTN4, TNC, FBP1, PDCD4, HSD17B2, PDXDC1, BEX4, MYO1B, FAM13B, PPL, HSPB1, AEBP1, OPHN1, TCP1, MAN2A1, PALLD, BHLHE41, FTH1, TIMP3, PPP1R16B, ZNF83

Gene set: SYT11
synaptotagmin XI. This gene is a member of the synaptotagmin gene family and encodes a protein similar to other family members that are known calcium sensors and mediate calcium-dependent regulation of membrane trafficking in synaptic transmission. The encoded protein is also a substrate for ubiquitin-E3-ligase parkin. The gene has previously been referred to as synaptotagmin XII but has been renamed synaptotagmin XI to be consistent with mouse and rat official nomenclature. [provided by RefSeq, Apr 2010] (NCBI Entrez Gene Database, 23208)
Link: https://ncbi.nlm.nih.gov/gene/23208
